# Bcl6 (DataSet_11_014)

Organism: Mus musculus
Source: KnockTF
Method: differential expression after knockdown or knockout of a transcription factor or cofactor; direction is not given

Most changed genes, in the source's order (500):
Tmem53, Acy1, Ccl24, F3, C1qa, Galnt9, Fpr-rs3, Tasl2, Pabpc5, Fpr1, Zfp874b, 1810006J02Rik, Lrrn4, Ccl7, Stat4, Skint10, Gcm1, Mgll, Fpr2, Ppp1r1a, Dbpht2, Lrit2, Ccl2, Kcnk16, Lims2,
Mc2r, 1110015O18Rik, Cers3, Tacstd2, Mmp19, Vmn1r43, Csf1, Gprin2, Slitrk5, Gjb5, Fga, Or52z1, Neurl3, Fscn3, Spic, Myot, Itih3, C1qtnf3, Agr3, 1700013H16Rik, Pou1f1, Tex11, Slc43a1, Svopl, Abcc6,
P2ry10, Rhag, Nfkbiz, Hbegf, 1700006F04Rik, Rrad, Dpy19l2, Mylk4, Sox4, Or52a5, Tchh, Rpl39l, Cyp2d22, Adamts7, Ca2, Klk1b3, Aif1, Dcdc2c, Ugt2b37, Glrb, 4930480K15Rik, Myh8, 1700020N01Rik, LOC100043315, Ppic,
Krtap9-3, Trim54, Zbtb8b, Tas2r119, Cylc1, Wnk3, Mov10l1, Cfb, 4930562F07Rik, Ankrd2, Lgals6, Ambp, Gcg, Ccdc158, Rex2, Ccl5, Mmp13, 1700120E14Rik, Plcl1, Prr5, Adam26a, Calcb, BC147527, Slc51b, Aass,
Ccl1, Slc5a8, BC048671, Hrnr, Pfn4, 2610203C22Rik, Wnt2, Cysltr2, Six6, Cd4, Arhgap8, Rpe65, Myf5, Nupr1, Aox4, Spmip3, Vip, Adamts19, Actl6b, Esm1, Cd79a, Rbm45, Ntn3, Dio1, Cd226,
Or13c7b, Pkp2, Tmem176b, Mptx1, Fgl2, Mamdc2, Crym, Dkk2, C1qc, Slc45a3, Slamf9, C3, Gcnt7, Rnf183, Xkr6, Iqch, Scel, Vmn1r49, Il34, Efcab10, Ghsr, Cth, Maob, Prdm8, Cnih3,
Pde6a, Ttc36, Aldoart2, Unc80, Dusp21, Defa4, Shisa4, Hc, Mia2, Cp, Scg2, Mal2, Ceacam14, Amy1, Igsf11, Gja4, Ocstamp, Syce1, Evx2, Sult1b1, 1700020A23Rik, Exph5, Apoc2, Slc13a3, Rp1l1,
Chn2, 4930474N09Rik, Siglece, Degs1l, Cpa6, Cxcl14, Rln1, Creg2, Pkhd1, Cd163, Peg12, Lce1l, 4930453L07Rik, Cadps2, Gje1, Espn, Cstad, Cass4, Hrh4, Bex1, Sec14l4, Tead2, Ang2, Lcn9, Gjb1,
Scd2, 1700102P08Rik, Cyp2c39, Cck, Eef1a2, 1810053B23Rik, Frat2, Tppp, Synpr, Hspb3, Gjd2os, E330013P04Rik, Syt14, Tex56, Mmp8, Ube3d, Socs2, Phldb2, Cacna1h, Erbb2, Ccnb3, Lrch2, Cldn19, 9630001P10Rik, Tex16,
Ephx4, Enpep, 4930471G03Rik, 4930423M02Rik, Isg20, Thy1, Hoxc4, Crabp2, Trap1a, Mmp14, Alox12e, Smcp, 4930440C22Rik, Dapl1, Atp13a5, Slc5a4b, Nexn, Cts6, Ppbp, Efna4, C130036L24Rik, Ipcef1, Popdc1, Prss27, Vgll1,
Flnc, Hey2, Rras2, Scnn1g, Adam25, Clec2g, Mrgprb1, Fcrl2, Nkx6-1, Plcd3, Oc90, Itpka, Zfp575, Ddi1, Jakmip3, Kcnh8, 1700011B04Rik, Chp2, Shd, Psd2, Cabp7, Vrtn, Slc16a12, Mroh9, Tdrd9,
Tas2r108, Syndig1, 4930455H04Rik, Tnnt1, Il1a, 5830444B04Rik, 4933436H12Rik, Tmem176a, Ankrd7, Crygb, Cst9, Noxo1, Hpgd, Cdh19, Bend5, Olig3, C1qtnf2, Akr1c14, Kifc5b, Lingo3, Gdf10, Vmn1r42, Il1rl2, Omt2b, Egr3,
Gpc5, Esr2, Gm4814, Rfx8, Myf6, Trh, Obp1a, Klk1b16, Rpp25, Abo, 1700042O10Rik, Hyal6, Defb7, A930003A15Rik, Insl5, Pilrb1, Lefty2, Fxyd1, Arv1, 6230400D17Rik, Chrne, Rasal1, A530016L24Rik, 4930511E03Rik, Samt4,
Crip3, Clca2, Pcsk1n, Ifna2, Fbp2, Cfap144, Cyp2d9, Cpne9, Ankrd45, Cdrt4, G530011O06Rik, Plau, Scp2d1, Zfp532, Fibcd1, Cfhr1, Hs3st1, Col17a1, 1700011L22Rik, Gbp7, Hpcal4, Hcrtr1, 9630013A20Rik, Ptgs1, Lgi1,
Bard1, Prl7a1, Mroh4, Gimap9, Cacnb3, Lsp1, Rhox4b, Tyms-ps, Il1r2, Zfp827, Or5d18, Ddx4, Trim75, Cryba4, H2-M10.1, Pdlim1, Spred3, Bco2, Camkk1, Elmod1, 2310034G01Rik, Nrsn1, Tdh, Itgal, Usp9y,
Vmn1r40, Pmel, Lzts3, Slc6a15, Mcf2l, Yes1, Noxred1, Spib, Hs6st3, Lrfn2, Krtap7-1, Lcn2, Tfap2e, L2hgdh, 2900079G21Rik, Crh, Prss56, Inmt, Ica1l, Cd55, Cyp2u1, Plekhg1, Gpx7, 1600014C23Rik, Fstl4,
Tmprss13, Cst7, Il12a, Pdpn, Gpc2, Il1r1, Zfp735, Foxd4, Fgf20, Npc1l1, Lyz3, Qpct, 5330439B14Rik, Sost, Sftpb, Asic1, Dkkl1, Hmgcll1, Pygm, Col10a1, Gpx8, Eml1, Lrp1b, 1700056E22Rik, Serpina9,
Mmp1a, Abca6, Adora2a, Efr3b, Ttll7, Ttc34, Ppp1r1b, Bmp10, Mst1r, Slco1c1, Saa3, Hormad1, 4930465K10Rik, 4933430N04Rik, Cd3g, Ildr1, Me3, Rps16, Fhdc1, Medag, Serpina6, Qrfpr, Nxpe3, Ghrh, Id3,
Gja10, Cxcl16, Asphd2, 1810065E05Rik, Gys2, Ceacam15, Sspn, 9530082P21Rik, Ftcd, 3200001D21Rik, Zfp36l1, Cdhr2, S100a9, Cst11, Txk, Nphp3, Lox, Defb15, 4930483K19Rik, Grin2a, Fgf21, 1700003D09Rik, Krtap8-1, Zbp1, Efhb,
1700096K18Rik, Ccdc116, Gfi1, Fbxl21, Tmem151a, Mmp10, Lmx1b, Dok5, Spata4, Ypel4, Gm19277, Cpa2, C1qb, Prdm11, Prss35, 8030442B05Rik, Dnajb7, Tas2r105, Lypd4, Fgf11, Slc22a16, Slc15a1, Ear1, 2810029C07Rik, Atp1a4
